Organism: Homo sapiens
Source: Enrichr library LINCS L1000 Chem Pert
Set type: genes differentially expressed after treatment with a drug or compound
Resource: https://clue.io/

Up-regulated or higher (36):
- ACKR4 (atypical chemokine receptor 4)
- ACO2 (aconitase 2)
- AMDHD2 (amidohydrolase domain containing 2)
- ARPC4 (actin related protein 2/3 complex subunit 4)
- ATXN10 (ataxin 10)
- BEX4 (brain expressed X-linked 4)
- CBLL1 (Cbl proto-oncogene like 1)
- CCDC25 (coiled-coil domain containing 25)
- CDC14A (cell division cycle 14A)
- CHRNB1 (cholinergic receptor nicotinic beta 1 subunit)
- CLOCK (clock circadian regulator)
- CMAS (cytidine monophosphate N-acetylneuraminic acid synthetase)
- CNOT8 (CCR4-NOT transcription complex subunit 8)
- CPA2 (carboxypeptidase A2)
- CSHL1 (chorionic somatomammotropin hormone like 1)
- CTDP1 (CTD phosphatase 1)
- DNAH3 (dynein axonemal heavy chain 3)
- DNAJC6 (DnaJ heat shock protein family (Hsp40) member C6)
- DTL (denticleless E3 ubiquitin protein ligase adapter)
- EIF3M (eukaryotic translation initiation factor 3 subunit M)
- ERG (ETS transcription factor ERG)
- HMBS (hydroxymethylbilane synthase)
- HNRNPA3 (heterogeneous nuclear ribonucleoprotein A3)
- ISL1 (ISL LIM homeobox 1)
- JUN (Jun proto-oncogene, AP-1 transcription factor subunit)
- KCNJ1 (potassium inwardly rectifying channel subfamily J member 1)
- KRTAP9-9 (keratin associated protein 9-9)
- KSR1 (kinase suppressor of ras 1)
- LILRB3 (leukocyte immunoglobulin like receptor B3)
- NR0B1 (nuclear receptor subfamily 0 group B member 1)
- NR0B2 (nuclear receptor subfamily 0 group B member 2)
- NR3C1 (nuclear receptor subfamily 3 group C member 1)
- NRF1 (nuclear respiratory factor 1)
- RSU1 (Ras suppressor protein 1)
- TRAPPC3 (trafficking protein particle complex subunit 3)
- TRIM13 (tripartite motif containing 13)

Down-regulated or lower (44):
COPS7B, ARMH3, TMEM8B, DPF2, HFE, SH3BP5, CLDN7, CCR9, RAC2, FDFT1, PGAM1, ALX3, ARID4B, ARHGAP19, PRAF2, GABRR2, CRX, GTF3C2, NALF1, TARBP1, HLA-DMA, TSPAN4, FAM149B1, CLN5, AK2,
AMACR, BHLHE40, SMNDC1, LINC01565, FAM153A, AQP1, RFC2, BCL2L10, FAM149A, B4GALT3, CDC40, HDAC6, KCND3, CA4, OTOF, ATG12, CEP131, APOC1, ARRB2

Set: CPC002 HCC515 6H-u0126-10.0
